# Chemical Salt-Inducible Kinase Strategy GSE129862 1

Organism: Homo sapiens
Source: Enrichr library RNAseq Automatic GEO Signatures Human
Set type: genes differentially expressed between conditions of a GEO RNA-seq study

Up-regulated or higher (250):
AC005943.2, RPL36A-HNRNPH2, SWAP70, ERBB3, RP11-848G14.2, RIPOR1, OAS2, RASSF5, RUMY4, LILRA2, TNFRSF1B, RARG, RP5-864K19.6, TGIF2-RAB5IF, TSKU, RPS3AP6, MAP2K3, TRPM8, GPR157, IL16, MTND1P23, TPMT, SNX20, CMBL, CXCR5,
CKMT1A, XAF1, QNG1, CBX8, OTULINL, AL513412.1, TMEM200A, LRRC37A, CTD-2574D22.6, PLSCR1, TANC2, PLEKHG3, EPHB3, TTYH2, AVPI1, RSAD2, F3, TNFSF14, DAPP1, ZNF816, IL10RA, ZSCAN31, CARD16, AL034550.1, TCEAL8,
SLCO1A2, RCN1P2, RNASEL, DMD, RP5-850E9.3, NHSL2, JAM2, RP11-1280N14.3, SEMA4C, C9orf72, AS3MT, AC009950.1, C2CD4A, RP4-740C4.5, LFNG, AC011330.5, BCL3, SLA, RUNX3, NBPF26, EPHA1, DUSP6, FRRS1, RP11-468E2.1, AC092651.1,
ARHGEF26, REPS2, SERPINB1, CD244, C4BPB, CASK, SIGLEC9, KIF5C, GBP3, HSBP1L1, SH2B3, GNG2, TRIM69, CD300LB, SOCS3, TMEM229B, CH507-9B2.1, OSM, GNA15, PYURF, PTAFR, MPZL3, RGS2, LRRC25, RP4-777O23.3,
BTN3A3, CCR6, ZNF99, ZCCHC24, NAB2, NOD2, FAM8A1, ETV1, LILRB3, ADAMTS9, FILIP1L, RIN3, PRSS8, VSIR, AC010970.2, SIGLEC7, METRNL, SOHLH2, TENT5B, TCEA3, SYT15, HBEGF, OSCAR, CBX7, RGS3,
AGAP7P, GIMAP5, RP11-432B6.3, DDIT4, SNN, IER3, IL18, B3GALT1, AP1S2, AC090094.1, RNF39, MAP2K6, ELOVL3, MXD1, PAPSS2, THEMIS2, IL1RN, RAB11FIP1, SCIMP, SNAI3, RP11-38C17.1, STPG1, SH3TC1, RP5-1021I20.4, AC006538.4,
KIAA1614, TENT5C, TNFSF13B, CDH23, IL23A, RP11-626A5.2, NR4A2, ACTG1P9, RP11-552F3.12, MAP3K8, ARHGAP25, BTBD8, ARL4C, EFNB2, PDE4B, C1DP1, CCNG2, GAS2L1, GABARAP, GALNT4, AP000295.9, TBC1D3K, MBNL2, BTG1, FAM110B,
IZUMO2, MXRA7, CBX4, CCDC121, OLIG1, PNMA8A, STARD5, ZFYVE9, CDRT15L2, USP6, PHACTR1, TRGC1, RP11-571M6.15, GNG4, RHOU, TTC39B, GPR35, FCGR2A, SMIM5, RPL4P4, RP3-449O17.1, RP11-390K5.1, STEAP2, SYS1-DBNDD2, KLF6,
SH3BP1, PCDHGB3, NOS3, ETV5, DBP, RP11-529K1.3, TNFSF10, AC243687.1, FCGR2B, RP11-564D11.3, GUSBP2, ZNF627, SMG1P3, NIBAN3, BHLHE40, RAB27A, TNFSF4, SLC35E4, ZFP37, RGS14, ST3GAL6, CEBPE, GDA, CH17-258A22.4, ERICH4,
BCL6, PLIN5, RP4-576H24.4, HPD, RIPOR2, CDKN2D, HMGB3, PLAU, HMGB1P1, CC2D2B, FBLN1, BPHL, FBXO39, SIGLEC17P, PMS2P4, TIMP2, IFNGR1, ICOSLG, CTD-3074O7.11, FTH1P15, AC241377.1, CXCR3, RHEBL1, SLC2A1, CCDC112

Down-regulated or lower (250):
DCST1, TSPYL3, ZNF525, GSDMA, INO80B-WBP1, SENP3-EIF4A1, RRN3P1, MMEL1, NPM2, PRG3, PCLO, MYC, CHAC2, CHKB-CPT1B, RP11-767N6.2, PKD1P1, ZNG1C, FMNL3, ZNF816-ZNF321P, CH17-431G21.1, IRF8, KIF21B, SCX, PCDHGA11, INHBA,
BCL2L2-PABPN1, ZFPM1, DOP1A, MICOS10-NBL1, KLRK1, PLEK, RP11-566K11.2, TBX20, CITED2, GRK4, GNRHR2P1, GNB3, CSPG4, OAS3, TLNRD1, PCDHGC4, MARVELD2, PCDHGC3, DNM1P46, RP11-578F21.10, HNRNPA1P54, NUTM2E, CNTD1, FOS, TIFAB,
CH17-64J14.4, RNASEH1P1, RP11-1023L17.2, ITGAL, SIGLEC16, CH507-9B2.9, NAPSA, RHOBTB2, CCDC170, ANKRD28, TASL, RP4-682C21.2, SMURF1, TRIM13, OXCT2, OCSTAMP, ARTN, UHRF2, STIMATE-MUSTN1, BMP8B, PPP1R3A, AF011889.5, RBMS1P1, OXCT2P1, QSOX2,
SHISA2, KCNJ16, MYB, SMG1P1, SHOX2, IKBKGP1, ZNF324B, SIRT7, UGCG, CTC-432M15.3, ANKRD33B, AHR, ARL4A, AP000347.2, SPIN2A, RP11-599B13.6, FOXA1, ICA1, DHRS9, PDCD6IPP2, RPS2P5, FOSL2, RP11-1012A1.4, PTRH1, AC127070.1,
ZNF658B, RPL41P2, FBLN7, KCNC3, TCEA1P2, CTD-2302E22.5, CTD-2369P2.12, DIPK1B, GOLGA2P11, AC129492.1, SERHL2, RP5-1022E24.6, MAFK, ZNF324, TRMT44, FOXL2NB, TRIM16, SASH1, H4C14, HRH2, RGPD1, ZNF286A, WDR91, PMF1-BGLAP, FAM3C2P,
AC027682.1, ZNF90, AC090498.1, SPECC1L-ADORA2A, PPAN-P2RY11, SNORC, LONRF1, KBTBD8, EEF1A1P3, ADRB2, EIF3CL, UFSP1, NUDT22, MROH7, RP11-404K5.2, GANC, RP11-793H13.10, BCL2L11, SH2D3C, AMMECR1, RP11-566K19.5, AMH, AGAP12P, LLNLF-176F2.1, PPP3CC,
RP11-20I23.1, AC113404.1, RP13-582O9.6, RP11-108O10.8, H3C10, BMP2, NPIPA5, RP3-342P20.2, USP43, TP53RK, EVI2B, FAM86FP, GTF2H2C_2, BORCS7-ASMT, RPL13AP5, ZNF695, GOLGA8A, AB019441.29, GOLGA8R, MRTFA, WASHC2EP, RGS16, ZSWIM8, CFAP99, WASH4P,
DOT1L, CCDC74B, EEF1A1P11, TEC, C22orf39, TNF, PHB1P9, GOLGA8IP, PTGER4, PLD6, BLOC1S5-TXNDC5, CCDC169-SOHLH2, BDNF, DUSP8P5, RTEL1-TNFRSF6B, RP11-231C14.4, CDK3, IGSF9B, RP11-299H22.3, SLC39A13, WIZ, NFIL3, NPIPB3, RP11-1415C14.4, CDC42EP3,
TIFA, AC007192.4, HCAR3, RP1-40G4P.1, CD180, SNRPEP4, CCR1, KCTD12, RP11-302M6.4, LOC102724560, ARID5B, CTD-2545G14.7, SOS1, NFATC1, SLC6A9, DUSP7, FUT4, RXFP1, USP2, TNFAIP3, PTP4A3, ARHGAP17, PKD1P6, RAB4B-EGLN2, CA5BP1,
HSD17B1, GOLGA8S, PPFIA4, CHRNB4, APOLD1, DET1, RP11-690I21.1, SPDYE6, AC026348.1, RP11-124L9.6, HDAC7, AC006011.4, DHX40P1, LPIN1, ADCY9, ARL11, WHAMM, URGCP-MRPS24, ALAS1, DKK2, CCL3, PLAGL2, MFSD2A, RP11-326A19.5, AP003068.18

Study: GSE129862
